Organism: Homo sapiens
Source: Harmonizome dataset NIBR DRUG-seq U2OS MoA Box Gene Expression Profiles
Set type: drug perturbation
Association: gene-drug perturbation associations by differential expression of gene following drug perturbation
Measurement: gene expression by RNA-seq

Increased expression (236):
TIMP1, MT2A, MT1E, DCXR, HMGA1, CCN2, RPL28, TUBB4B, POLR2L, DHRS2, PRDX1, SLC25A21, CCDC85B, MFSD2B, SDC4, GPX4, ATP6V0B, EEF1D, MT1X, RNASEH2C, CTSB, ANXA2, SERTAD1, PLEC, LAGE3,
MCRIP1, RHOF, RPL12, PPP3CA, IL18, SLC6A8, TMSB10, TMBIM6, RPL15, TPT1, CKB, MYL12B, CALM1, LRWD1, EPHA2, CITED2, TIMM8B, FAM89B, PDLIM4, MYL12A, STUB1, METRNL, FOS, CLU, ANTKMT,
RPS18, SNRPD2, PNPLA2, PSMA7, TSTD1, DGCR6L, S100A10, IER3, HPCAL1, HBA1, RPLP2, POLR2H, METRN, NNMT, PSMB1, RNASEH2A, EIF4EBP2, SQSTM1, COTL1, UBB, HSP90AA1, NBEAL1, RPS2, MRPL36, MCL1,
TNFSF9, FTL, RPL8, COX6A1, PHC2, CNFN, C19orf81, TGFB1, KCTD5, JUND, MT1H, AAMDC, CHST8, KDELR2, NANS, HSPA8, IDH2, TNFRSF12A, SLC25A19, EIF4A3, EGFL7, TPI1, NDUFV3, APLP2, HEXIM1,
ACTR3B, GSTP1, TUBB6, PLK3, TXNRD1, SNRNP25, CCS, UBA52, CD44, RPL36AL, THEM6, FAM234A, VCP, RPLP1, VAPA, CBR1, PRAF2, RPS8, DGAT1, GNA12, SKI, YBX1, UBL5, IER5, MKNK2,
MIDN, MAP1LC3B2, RPL23, ATP5MC3, ORMDL2, TXNDC17, RPL19, EFR3B, MAP1LC3B, CD81, ATP6V1F, RPL7A, PAQR4, RPL36, RPS15, NPPC, GRN, SAP18, MAP2K3, HLA-A, RABIF, ASMTL, AKR7A2, TXNL4A, RPL26,
LOC112694756, SCAND1, CIAO1, PMM1, ESM1, MAFF, DYNLRB1, RPL31, MSRB1, MTCH2, RPL36A-HNRNPH2, IMPDH2, RPS5, SLCO4A1, CNNM4, OCEL1, DISP3, JPT1, RPS3, RBM38, NOSIP, SELENOM, HBEGF, NPTXR, RPL37A,
HMOX2, NAA38, SELENOO, FLNC, PSMB4, SLC25A5, MXD4, KRT6A, FAM222A, ORAI1, EXOSC4, SLC25A6, TECR, RNASE1, RTN3, SUB1, NR4A3, MEGF11, AKR1C3, OGDH, DENND10, TEAD4, EXT1, CRISPLD2, MICA,
STARD7, SYN1, ALDH16A1, AVPI1, SFTPA2, TXNIP, CHLSN, SPHK1, MRS2, COX5A, PEPD, LRPAP1, UQCRH, UBC, ATP5F1E, TPPP, MARCKSL1, GAPDH, CA8, IER2, UFD1, NAXE, LGALS3, NQO1, SRXN1,
TAX1BP3, TPRN, FLNA, SMARCD2, FAHD2B, OAZ1, CREG1, FGFR1, EPHB3, CPNE1, L2HGDH

Decreased expression (440):
TRIP6, MFAP2, CRYAB, SERPINH1, KRT81, KCNN4, LSM7, AP1M2, KRT75, HSPB1, ID3, EDN2, TSPO, HDGF, UNC13D, S100A2, DTYMK, CUTA, PDLIM1, FZD2, TXNRD2, EIF6, MMP24, NF2, EMP3,
DTX3, SYTL1, SYTL3, CLPP, ID1, TNNI3, COMT, PTPRA, CNN1, CCDC9B, TRPM2, PDLIM2, AP1S1, TPM1, OCIAD2, DMKN, TNNT1, BAIAP2L1, MRPL30, THY1, STRA6, UROD, DDAH2, TLE5, KRT80,
SYNGR1, URGCP-MRPS24, IRAK1, DNPH1, ADGRG1, COMMD4, TUBB, PCLO, KCNMA1, SPEG, APOBEC3B, CCDC80, WNT6, LSR, MZT2A, MRPL23, TGFB1I1, COL1A1, CHD3, MED24, PYCR1, IFITM2, GSTM4, PHETA2, COL16A1,
UQCR10, COPS6, IFRD2, SDC1, UBE2C, TMEM45A, CAV1, CARM1, SSC4D, PAFAH1B3, HAPLN1, TMEM9, EEF1A2, PSMC3, APOBEC3C, GDF15, HOMER3, MUC12, PPIL1, MKS1, RBM14-RBM4, PLP2, CMTM3, KEAP1, PLPP2,
C12orf57, HOXC11, STOML2, LRFN4, ANXA11, NDUFA9, ARHGEF40, C19orf33, GPC1, MTLN, TIMCC, PLK2, NCF2, PSORS1C1, VAMP8, MISP, IFITM3, PEF1, ZNF579, AGTRAP, GAREM2, VPS28, LETM2, MAB21L4, NDUFAF8,
NT5C, C11orf68, MCM5, MYL2, SAFB, ATP5MC1, RCC1L, SORBS3, RHBDD3, S100A4, QPRT, PRR11, FIBCD1, RNASE12, KRT15, GABARAP, GPRC5A, PHF19, ECH1, KRT7, PPP1R14B, SPTB, FLOT1, DIPK1B, SSRP1,
NME4, IKBKE, SCARA3, COMTD1, ALKBH4, TSKU, TNS3, CDK4, ANKRD2, CNN2, TRIP10, MOV10, NECTIN2, PSRC1, LYPD1, NEK6, MZT2B, BABAM1, ACOT2, SNRPC, MEX3A, PHLDA3, HRCT1, LMAN2, SHC1,
MMP2, MTA3, GPX8, ELFN2, ABLIM1, CLIC1, CC2D2A, WNT5B, NUP62, FANCD2, FOXF2, RPS19BP1, SLC12A7, TMSB4X, ANXA8L1, ITGB5, PDK2, RASL10B, SUGCT, TNNT2, FBLIM1, ADORA1, S100A6, MDK, PPP4C,
MYRF, PCOLCE, IQSEC2, MEAK7, NUPR1, PTPRF, SLC7A8, DDR1, SHISA5, LAMTOR4, HAX1, APOL1, COL4A2, FIS1, FES, CDCA3, PSMB5, PARP2, TRAPPC1, CAPNS1, CUEDC2, CCDC167, CASKIN2, FXYD6-FXYD2, NLRX1,
LOXL1, STMN1, RBP1, BEX3, TRIOBP, GPR162, LCTL, TIMM13, NELFE, PRPF40B, CUEDC1, TUBA4A, NECTIN4, HOXC6, SPARC, IDH3B, NTPCR, ACOT1, DDIT4, GTF3C6, BMP4, ANP32B, C1orf198, CXCL14, MVB12A,
TUBA1B, STX10, MRPL49, CSDC2, MTCH1, CALR, ARL2, UBAP2L, PFDN1, PIANP, LSM4, MAPK3, KIFC3, ZNF404, PTP4A3, GLI2, CUX1, BAD, TGFBI, IGFBP6, CDCA8, TTYH1, PACSIN3, LARP6, KRT8,
VPS35L, LRP10, MDFIC, KIF17, KPNB1, TMEM101, MANBAL, C1D, MSANTD3, ETNK2, MINDY4, OLFML3, ANXA3, MYBL2, GTF2IRD1, SAMD11, DAXX, SMIM44, S100A11, TLN1, MYL6B, NES, PDGFC, NME1-NME2, SH2D5,
KIF22, HNRNPD, FOXS1, PLEKHJ1, CRABP2, IGFBP5, CALB2, ZNF358, FOXM1, BIRC5, MRPL24, NUDC, TYRO3, PNPO, ZNF395, RHOBTB1, C6orf15, MCM3, MAP3K20, JADE2, FHL2, CENPM, SCRN2, NAT14, DDX56,
RPL29, ASXL1, APH1A, WFDC3, CIZ1, LRRC41, MRPS7, SUV39H1, C3orf18, SPNS1, MGLL, DAZAP1, KCTD15, PCGF2, KCNIP3, ABHD14A-ACY1, HSP90AB1, TGM2, TMEM94, HR, VOPP1, PRDX5, TACO1, DNAJB2, MRPS15,
CNPY3, ORAI2, MSL1, ZNF219, MFSD2A, MXRA8, CCDC102A, SMPD4, HOXA11, CARD10, ARF5, TROAP, KCNJ3, RPS6KA4, TMEM109, B4GALNT4, TMEM160, SMG9, LINC02762, CHCHD5, DPYSL3, CCDC51, NELFCD, C1QTNF6, BRK1,
NDUFS2, FBXO2, VEGFB, GP6, EHMT2, CLDN4, FUCA2, RARRES2, TADA3, CCL26, CTF1, CGB8, RAB3IL1, GPATCH4, PSMB6, ZCWPW1, PODNL1, OBSL1, FAH, TCEA2, PPM1M, MIIP, C1orf122, TSPAN4, IL32,
NSD2, HOXB7, EFEMP2, NDUFB7, NUDT2, ARHGEF10L, SSH3, KAT2A, CHMP6, PLPP4, STARD8, FAM171A1, YBX2, RPN1, ALDH3B1, LIF, ETF1, NDUFS6, BUB1B, ADGRE5, TNFRSF1A, DOCK2, TAF6, P3H4, INTS14,
NRM, B4GALT2, HDAC7, KLK6, JPH3, LTBR, HSPB2, PPP1R13L, ANKS3, EDN1, WNT5A, MRPL11, FHOD1, IRS1, NTHL1

Gene list: CB-55-AK76_10uM
Dose=10uM, Nvs-bet-1, Bromodomain inhibitor targeting BRD2, BRD3, BRD4 (Novartis, 86294693)
Link: https://pubchem.ncbi.nlm.nih.gov/compound/86294693
